Gene set: CRCGN015_MCF10A_48H:B04
Species: Homo sapiens
Database: Harmonizome dataset Carcinogenome Chemical Perturbation Carcinogenicity Signatures
Description: DMSO perturbation at 48 h in MCF10A (Carcinogenome)
Set type: small molecule perturbation
Association: gene-small molecule perturbation associations by differential expression of gene following small molecule perturbation
Measurement: gene expression by L1000 assay

Increased expression (7):
- ABL1 (ABL proto-oncogene 1, non-receptor tyrosine kinase)
- TIMM22 (translocase of inner mitochondrial membrane 22)
- DDX42 (DEAD-box helicase 42)
- CCDC85B (coiled-coil domain containing 85B)
- WIF1 (Wnt inhibitory factor 1)
- PIK3C3 (phosphatidylinositol 3-kinase catalytic subunit type 3)
- NUDT9 (nudix hydrolase 9)

Decreased expression (8):
TIMM9 CEBPZ AKR7A2 CTSL TOE1 ZMYM2 PROS1 MT2A
